Gene set: BD-69-GX17_1uM
Species: Homo sapiens
Database: Harmonizome dataset NIBR DRUG-seq U2OS MoA Box Gene Expression Profiles
Description: Dose=1uM, 5-Iodotubercidin, Adenosine kinase inhibitor targeting ADK, AK1, AK2, AK4, AK5, AK3, AK7, AK8, AK6 (Novartis, 97297)
Link: https://pubchem.ncbi.nlm.nih.gov/compound/97297
Set type: drug perturbation
Association: gene-drug perturbation associations by differential expression of gene following drug perturbation
Measurement: gene expression by RNA-seq

Increased expression (263):
HSPA1A, KRT18, KRT17, ZNF593, TRMT112, ADRM1, RSL1D1, COASY, CDC20, SNU13, NSUN5, RBM14-RBM4, KRT8, MAP7D1, ATP6V0B, SH3BP4, PTPRK, IMP4, PES1, AHSA1, FBL, JMJD6, UBE2L3, NOP16, YKT6,
KRT81, MED10, PINX1, RNF126, UPP1, FBXW5, MRPL41, SAP30BP, PSMG3, TPD52L2, DNAJA1, BOP1, YBX3, KRT6A, CLK3, TMEM9, INTS11, GNB1L, AUP1, PARD6G, BUD31, CAPN15, MRPS2, TNIP1, CDC34,
TOMM5, CDPF1, FASTKD4, MRPL14, MRPS34, NUDC, CCDC137, NNMT, SNRNP70, LETM1, TOMM40, PDLIM4, DDX41, GADD45GIP1, NOP56, POLR3H, HHATL, TGM2, SNRPC, CLPP, TIMP1, MRPS18B, TMED3, CTU2, EIF3G,
SAFB, TAGLN3, CUL4A, PHF5A, STIP1, DERL1, MTMR14, ETV4, DMKN, SLC52A2, DCTPP1, DDX27, PPIF, RANGAP1, CSNK1E, PDRG1, EZR, TMBIM1, TANK, POLR1D, ZNF530, POLR2F, VTA1, RHOF, C6orf15,
ENKD1, TACR1, RRP1B, USB1, WWC1, WDR74, TXNL4B, PPID, INHBA, DUS2, SLC39A3, DHX30, POLR3K, NUP93, LLPH, TRMU, NOP2, KRTAP2-3, CHST3, DDX56, MKNK2, SGTA, PGAM5, SYNGR2, KRT7,
GAR1, NOP10, MRPL4, AATF, PPY, SCAMP3, DNTTIP1, PHB2, NOC2L, TOLLIP, DDX54, ELOB, PPP5C, GNA12, S100A3, POLR2C, RBM10, CLPTM1, PPIH, SAFB2, AKR1A1, LTBR, HMOX2, NOL6, FLNB,
EDEM2, GSK3A, CLUH, IER3, SRRT, UBTD1, NDUFS5, PTGES3L-AARSD1, TNIP2, ERVK3-1, NDUFS6, MMP9, RNF145, NDUFB9, PLPP2, AP1M1, PLK1, SLC35F2, TEX10, NDUFC2, PPP6R1, BRMS1L, ATG101, SCYL1, TMEM52B,
RBM38, NECTIN2, CCNB2, RUNX1, SEC13, SLC1A5, EIF4G1, RHOG, ATP6V0C, EIF4E2, MRPS17, CD81, PHLDA2, MCAT, PRELID1, NTHL1, NIBAN2, BYSL, LAMTOR5, CAPZB, BCL2L1, RTCB, MYL12B, NOC4L, RORA,
MORF4L2, SNAPC1, ABCF1, DAXX, MPG, SMAGP, POLR1E, UBE2C, SF1, LSM1, TOM1, GRWD1, EZHIP, F12, FRMD8, TIMM44, REXO4, EWSR1, GTF3C5, AMPD2, EIF2B2, S100A11, ACTR1A, TEX264, SNRPB,
ARC, FAM177A1, PRDX5, WASF2, OGFR, GOLGA8B, PFN1, ARPIN-AP3S2, CDK11A, ZNF622, PRKRIP1, RPL31, CCND1, LSM2, LAMB3, KXD1, TRAF1, OTUD4, DPH2, RIPOR1, SZRD1, WDR46, MRPL58, EIF1AD, ACIN1,
MFAP5, DDRGK1, NDST2, POP7, RBM4, SLC9B2, COPRS, DYNC1LI1, ARFGAP1, TMSB10, TSC22D4, CSRP1, AFMID

Decreased expression (440):
RRM2, UQCC2, RNF103-CHMP3, CDK4, PDXK, TIMM8B, COA3, ATP5MC1, UCP2, PFKP, TPM1, DPM3, RPS12, RPL28, PRPF8, NDUFAF3, RBM3, STMN1, AP1M2, GALE, MUSK, HNRNPD, CCM2, ESYT1, GNAS,
EEF1D, CENPM, CCDC142, JUND, MAGED4B, RPL23, ARF5, RGS12, EIF2S3, TMEM256, PAFAH1B3, GPAA1, RPS4X, SYNGR1, SDR39U1, CFDP1, KRT75, SLC35B2, RNF5, CALR, BRD3OS, RCOR3, RPL13A, C22orf39, TMEM37,
CLSTN1, RPS20, ALDH3B1, RPS8, OBSL1, SPARC, ARHGEF39, RNASEH2C, GSTM3, NDUFAF8, VIM, MAGED1, NDUFB1, SPSB2, SSU72, DYSF, RPS23, PTRHD1, MARCKSL1, NDUFA7, TAFA5, GSTZ1, AGTRAP, CRABP2, NELFE,
COMMD6, ARHGEF40, SLC25A11, RAB24, LOXL1, PSMC5, IMPA2, TBCD, EPHB2, RPL7A, TRNP1, MXD3, TTYH3, TNNI3, RPS16, TINF2, ATP6AP1, SSC4D, NIPSNAP1, MPC1, RRAS, PI4KA, DDAH2, NAXE, PCLAF,
S100A2, A1BG, ASS1, LONP2, PSRC1, BLVRB, CYREN, FAM20C, CDK5, GAS6, LARP6, ASF1B, WDTC1, COX7C, PHLDA3, DDIT3, C19orf81, GABARAP, KTN1, C8orf82, EFNA4, STEAP3, PHF19, UXT, SDK1,
COPZ2, DHRS2, NAGA, MFAP2, ACSL3, FSTL1, TPT1, MRPS16, NME4, MYH9, TPI1, GALNT17, CCDC167, LINC02762, PDIA4, CHCHD5, WBP1L, DERA, CDCA3, ACADVL, RAB26, CXCL14, SOX4, UQCRC2, CDKN2C,
SNRNP25, THY1, TP53, GLS2, COL1A1, TMEM230, NBDY, CLTA, MCM7, OST4, FBXO2, IDH2, WBP1, SYNGAP1, TMEM141, CD151, CPNE1, RPS6, NAGK, ZNF83, NRDC, PDZD11, PSMC3, CHAMP1, PLXNA3,
B4GALNT1, PMF1-BGLAP, ATN1, HOMER3, PLEKHO1, TRAP1, LANCL2, SYNPO, LGALS1, AKR7A2, CENPX, IPO5, EEF1A1, SEPTIN5, EPOR, REXO5, RPL23A, TNNT1, TPGS2, CSDC2, AAMDC, COX14, PIEZO1, LOXL4, ORMDL2,
FBXO9, ARSA, RPL30, ZNF76, SMC4, CKAP4, COL5A1, INSIG1, AP2A1, E2F1, NME3, PAXX, ZMIZ2, JOSD2, SHC1, FSTL3, SCRN2, COL16A1, VEGFB, CATSPER1, RPS3, TPGS1, LRRC23, C19orf33, SPIRE2,
IFI27L2, COPS6, RPS27L, BOLA2B, BAG6, UBOX5, ZBED11, CAMK2N2, MICOS13, TP53INP2, BABAM1, MRPL53, RPS28, DOCK6, DUT, TUBG1, C11orf68, SNF8, CLDN4, SLC25A10, TSPAN31, CLIC3, AHNAK2, TBC1D5, MAB21L4,
CHD6, POMT1, TMEM225B, PGM1, EDN2, FIBCD1, TMEM106C, RNASEH2A, PTCH1, ROGDI, ANAPC16, ADGRB2, C4orf46, DCXR, RAB31, SNAPIN, RPL27A, ETFB, SWI5, CRELD2, LAMA5, CTF1, TMEM205, SSH3, MEA1,
RPS11, NT5C, CIAO1, TP53I11, SMAD6, BLOC1S1, SFXN2, PPP1R11, NPC2, PPOX, GPX4, FBXL16, ACKR3, CFL2, MN1, RHNO1, MIMS2, FIS1, MXD4, PRAF2, SLC9D1, GALK1, ZNF90, NADK2, FNDC4,
RPS27A, RPS27, SERPINB6, FOXP1, CLU, MANEAL, ARL3, RPL9, MRC2, RPL34, MICOS10, UBL4A, MRPS7, DNAJB5, CCDC24, LIN28A, ARL6IP1, CYBC1, HBP1, IFT22, FZD2, PHLDB1, DBNL, RPL27, OGDH,
FOXF2, COPS7A, SMPD1, GSTM4, NEIL1, OS9, NEDD8, FTL, TMSB4X, DKK3, WDR13, CNPY3, SP3, SLC25A5, GP6, TMEM98, TRA2B, METRNL, LDLRAD4, JTB, NAA38, ACAP3, CLTCL1, HSPG2, CHLSN,
ITGAV, ABHD11, CCNI, COMMD4, TMED9, FES, RAP2B, TCF19, SUMO2, LUC7L2, FXYD6-FXYD2, OLFML3, SLC25A6, DGUOK, ROMO1, CADM4, GSN, SHC2, FKBP1B, RABL6, EVL, TLCD1, SLC7A8, BAX, ITGA7,
ANAPC15, NCSTN, EBPL, RASA4B, MTHFD2L, TIMP2, MOV10, MRGBP, MBLAC1, NRM, SNX17, ZKSCAN2, CSTB, LSM4, SMUG1, GADD45B, SMYD2, R3HDM1, ACTG1, POLD4, AXL, CDKN1C, LRRN1, MRPL57, KIFC2,
YBX2, MOCS3, MDK, PDHX, ANXA8L1, CCNL2, LBX2, DDTL, RETREG2, TNFRSF6B, ZDHHC24, ETHE1, TMUB2, TRAPPC6A, NCAM1, RPL22L1, FZD1, ORAI1, RNF213, TANGO2, TSPAN4, DNASE1L1, MAGEA4, SVIP, MOSPD3,
CTIF, GKN1, SERPINH1, POLR2L, MMP14, BCKDK, MIEN1, PHF1, APOBEC3F, ZNF185, BACE1, TMEM179B, RPL14, ISCU, SLC39A4
